Organism: Rattus norvegicus
Source: Enrichr library TG GATES 2020
Set type: genes differentially expressed in rat or human cells and tissues after a compound
Resource: https://toxico.nibiohn.go.jp/english/

Genes (49):
Akr1d1 Avpr1a Bdh2 Cela1 Col8a1 Creg1 Cyfip2 Cyp4a8 Cyp7a1 Dixdc1 Echdc1 Eml4 Exph5 Fmo1 GM14744 Gpm6a Hes6 Igfbp2 IGHM Lcn2 Lrtm2 Marveld1 Mis18a Nfe2 Nfia
Nim1k P2rx5 Phgdh Pkp4 Pla2g2a Ppp1r15b Rbp7 Rdx Rnf170 Spink1 St6galnac4 Stambpl1 Tbl1xr1 Tcf7l1 Tfrc Tmem184c Tmem9 Tppp Trak1 Tspan8 Zbtb20 Zfp618 Zfp770 Zwint

Gene set: 14d ROT
